Gene list: IRAK2_knockout_76_GSE24264
Species: Homo sapiens
Database: Harmonizome dataset GEO Signatures of Differentially Expressed Genes for Kinase Perturbations
Study: GSE24264
Link: http://www.ncbi.nlm.nih.gov/geo/query/acc.cgi?acc=GSE24264
Set type: kinase perturbation
Association: gene-kinase associations by differential expression of gene following perturbation of kinase
Measurement: gene expression by microarray

Increased expression (300):
RPLP0, PLS3, MRPS7, FGFR1OP2, TOMM22, LTAP1, ARAF, MRPL50, FUNDC2, RER1, HAUS1, NUCB1, IRAK4, RALB, VDAC2, B3GALT6, POLR1F, SFRP1, PI4KA, TSEN54, ERO1B, DNAJC2, SCAMP3, TRPC4AP, SSBP4,
CDC37L1, PPM1A, LARS2, SERPINF1, FAM114A2, SLMAP, NME6, WDR83OS, PTP4A3, ILF2, E2F4, RTCB, GAPDH, KHDC4, SAT1, DCUN1D1, LUC7L3, FCER1G, TAMALIN, RAB8A, NFATC2IP, WRN, SEC61A1, C1QTNF12, SNRNP200,
PLGRKT, H4C11, HNRNPM, HSP90AB1, PCBP2, H2BC14, MRPL20, ELAVL1, ZNHIT3, HDHD2, ECE2, CDCA4, FAM120B, MCCC1, TXN2, PSAT1, NXF1, DGKI, SNAPC4, TNFRSF1A, CCDC127, NMNAT2, TNNC1, PARP3, GID8,
EIF4A2, PF4, ENO1, SNX13, SKIC3, ZNF213, MON1B, CLPP, CD1D, MFSD1, MSL1, ANXA4, BMX, PEBP1, SLC20A1, ZNF442, CAPRIN1, TBC1D23, FAH, WBP2, SSR4, PKM, DNM1L, CLK4, IPO5,
NCLN, AXL, ENPP1, BCLAF1, TRAF7, MAPK1, FAM107B, IQGAP1, RPS13, NIFK, GNL3L, IPPK, FAM162A, EXOC2, RPS14, METAP2, RBM8A, PSMB7, CDC16, PSMG1, ASTE1, PFN1, EIF4G1, NIPSNAP2, GRAMD1B,
MAP2K4, LPGAT1, ARRDC2, RPL19, UBC, NUBP1, ISCU, RPL13A, PTGER3, ASPA, PHKG2, PHF6, VPS26A, SENP2, MED23, SERBP1, POPDC2, CRYZL1, SLC39A6, TMEM63A, SLC10A3, SRRD, SSBP1, ACAP1, ATP2C1,
MYDGF, SLC22A24, USP39, SLC48A1, BNIPL, MTMR9, COPS7A, RAI14, COMMD9, GABPA, ZRANB1, CPSF6, SENP3, CPTP, CD109, COX6A1, ZNF451, PCLAF, PLEKHA3, ARL14EP, ME2, IARS1, RPL5, CLTB, SPOP,
RPIA, LRBA, ACLY, TBC1D10C, U2SURP, BZW1, IFRD2, TARDBP, LYPLAL1, VAMP4, MYH9, RFNG, PAPSS1, AHCYL2, CCT8, KCTD6, PSEN1, KTI12, EIF5A, TSC2, FBL, APOBEC3B, GTF2E2, ZNF665, PDIA4,
HSD17B12, RASSF1, RARS1, GOLT1B, PHB2, SPCS3, HSPD1, FGF22, NDUFS4, ITGB7, TFRC, H4C16, BBS7, PPM1M, RUVBL2, ANXA5, OPN3, SRM, PRKCSH, CDV3, ATP6V1C1, SRPRA, SRSF6, PSMC5, SLC7A8,
PDGFA, CAD, FKBP11, FKBP8, MAPKAP1, SF3B3, PARVG, DYRK1A, PEF1, SORT1, PRPF40B, HSPA4, RPS12, STRA13, ALDH18A1, MIF, UBR5, PRTN3, C1QA, RAB5IF, AIF1, BRK1, ATP5PB, EIF3L, GPNMB,
FARSB, SSR3, EFCAB14, HNRNPH1, DLST, TRDMT1, C1QB, CCDC47, JOSD2, ERI3, KLC1, C1QBP, HOXD1, EIF4A1, SRRT, ATP2A2, CASKIN2, AMIGO3, JPT2, PANX1, EPC2, CREM, PDIA3, ADGRL1, MTMR2,
QTRT1, SBF1, MSN, ERCC8, ESYT2, MRPL1, KDM5D, ATF4, PACRGL, KIF1A, AP4S1, DNAJC3, SLC7A5, STRAP, ATP6V0D1, TESK1, PCSK7, DCAF10, CASC3, USP22, TAF5L, MMP8, MDH2, ARGLU1, ZNF410

Decreased expression (300):
GSTM3, MRPL55, CCR10, REXO2, SMIM7, SERPINA1, OVCA2, SENP1, TMX3, UBE2E3, DYNLT3, PITPNB, THAP4, SGCB, EDIL3, GOLPH3L, PICALM, KRT16, ARSB, TMEM135, DLAT, FBXO6, INSL6, BRCC3, RNF128,
ITFG2, NDUFAF3, GFUS, QPCT, SELENOO, STARD4, CEP15, ST7L, EDEM1, SLC24A3, SMAD4, COL4A5, RPS15A, IBA57, MRPL48, B9D2, BCAP31, ADAT2, C3orf38, NMT1, EAF2, KDM1A, PRRC2B, NDE1, ATP1B3,
LZTS2, VPS41, SMARCB1, BCKDHB, NFU1, SPTLC1, SPAG7, TUBD1, FGF21, JPT1, CHD8, C1GALT1C1, CUEDC2, SNX7, ETFB, MCFD2, MRPL27, DDX28, STAU2, TMEM9B, ASAH1, MYLK3, KLHL26, ATP6AP2, SKP1,
ZNF91, CHMP1B, STK25, CADPS, DCAF11, TMBIM6, NAXD, PANK4, NRAS, MRPL9, CHRAC1, USE1, PRDX2, TMEM167B, A4GNT, BEX1, PON3, ABHD2, EXO5, VPS4A, IDH3A, TWSG1, CDK5RAP1, RIT1, CCDC124,
CSF2RA, DARS1, MAGED2, C14orf119, EXD2, VAMP8, KPTN, GFER, NPY, TRAPPC13, TTC1, MRPL47, CBLIF, FIS1, FBXO33, YWHAQ, DPP7, NSDHL, CYP4V2, SKIC8, TBC1D19, LRRC49, SLFN13, RPS20, ARTN,
FYRD1, LXN, MTX1, NAT1, PLK1, TSPYL1, PLPPR2, SHCBP1, ECD, RNF113A, RTF2, CBX1, HCST, SREBF1, FBXO42, ALG5, GNPTG, NOXO1, VPS28, ARHGAP4, MRPS30, CCNK, MON2, UCHL1, TBCA,
DBI, ATP2A3, XDH, MRPS18A, GPR108, SLC29A1, ELOA, RTN4, PDHB, ANXA2, ALDH3B1, SERPINC1, TSPAN31, RILPL1, B2M, AP2M1, NDUFA1, C18ORF21, ANAPC2, VPS11, LEFTY2, DCTN6, LONP2, COX18, MRPL11,
AIFM1, PHTF1, CPB2, OLFML3, YIPF3, XPA, VKORC1L1, CDK11A, ALDOC, TXNL4A, NUBP2, LPL, INO80C, MINDY1, DPEP2, ITPR2, EMC2, CHURC1, UAP1, TMOD3, GNB4, PDCD2L, LYZ, SLC39A8, TGM4,
SORL1, RCE1, XPNPEP1, MGST1, SUGP2, PSMA2, CYP11A1, LRP4, CD63, UPF1, UBE2D2, ACAD10, DNAJC4, LPCAT3, WDR83, APPBP2, PPIF, SSU72, COPS8, SNX6, RXYLT1, FARS2, TAF9B, PCDHGB7, EXT2,
MRPL54, INTS13, NETO1, LMAN1, IFT43, DEGS1, SRSF3, LYPLA1, TMEM106B, FNTA, OCRL, POLR3A, IKBKB, GKAP1, COLGALT1, CST3, VPS29, SUGP1, TERF2IP, PRNP, SCD, SCARB2, NXT2, ZFP64, NIPA2,
DRC4, TDRD7, MIPEP, COQ5, SHARPIN, SDHD, GSTK1, NDUFAF5, WASHC3, ASAH2, PSMB9, PGPEP1, EMC4, VPS33A, DIABLO, PARL, CCNDBP1, ZDHHC4, DIAPH3, LRRC28, PPP4C, RPL9, GLT8D1, SPG21, HEMK1,
MKLN1, BORCS6, IFT172, ASPSCR1, H2BC12, TPMT, BAD, TRAPPC8, LAMP2, MED9, GPN1, PIGP, ATP6V1G1, UAP1L1, FER, MAN1A1, PLXNA2, JAZF1, MBNL1, PIGN, NELFE, SLC25A22, AKAP10, FLT3, FOLR1
